# bergenin-3467

Organism: Homo sapiens
Source: Harmonizome dataset CMAP Signatures of Differentially Expressed Genes for Small Molecules
Set type: small molecule perturbation
Association: gene-small molecule associations by differential expression of gene following small molecule perturbation
Measurement: gene expression by microarray

Increased expression (98):
TMEM242 TRIO NRF1 STRN3 RABGAP1 BTBD7 ELAVL3 SOX9 LRP12 STARD3 CASP2 GINS4 CRMP1 GNS MAOB ADAM22 PPIA MED18 GAS7 ARHGEF12 IGHA1 ZNF287 RSPH14 KITLG JRK
SLC24A3 UPK3B TTLL3 JUNB NLRX1 CLN8 SLC7A2 DHX34 USP36 ATP2A2 ZNF862 ZNF652 SYMPK CDKAL1 FBXL7 FBXL18 CAMKK2 CIDEC FHL1 IL1A PLCB1 MED6 INPP4A ATXN7L3B GLRX3
CDC42EP2 OVOL1 MEFV RNFT1 CFDP1 PSMB2 ATP2A3 TMT1A FLJ11710 TRIM36 HFE MAPK13 PHF20 GNL3L GUK1 GGA1 NGLY1 FSCN1 SLC4A8 NF2 LAMP1 CLCF1 GABBR2 APPBP2 XRCC2
PTHLH EPOR NF1 FBLN1 GAD1 PTPRS IFNAR1 RB1 CDC25A ABHD18 GM2A CCDC186 DCAF15 TNPO2 NCOA2 ATOSB ERC2-IT1 IL6ST KCNH2 IL11 TGFB2 LRCH1 MAFF

Decreased expression (99):
TMC5, NXPH4, APBB3, H2AC14, PPT2, ABTB2, THRAP3, LMBR1L, ZNF212, RRP9, VPS39, PLEKHA6, GPATCH3, SEC22A, PCSK7, PITPNM1, STAG3L1, XRCC1, ALS2CL, MBNL3, ARHGEF10L, KLK5, HLA-J, DSCAM, MAB21L4,
KIF13B, DNM1, ZNF778, SIX1, ALDOC, CENPT, DVL1, SLC9A1, LPAR4, TMA16, CHKB, SEMA4A, E4F1, PIBF1, WDR25, PDE8B, FAM50B, PRRG2, MED9, IGSF1, CDK20, ATAD5, IPO8, EDAR, KCNK12,
GNG4, RNF126P1, ENPEP, FGF23, SLC35C1, TPST1, CTDNEP1, ARHGEF5, ITPKC, CEP97, UBQLN4, DDX54, UNC119, PARP16, FUT1, FMOD, CIC, MECR, MAST3, RAD9A, NT5E, DEAF1, GMIP, MT1HL1, NRGN,
TTBK2, BGLAP, ADGRE5, ZNF211, VAX2, EHMT1, CDK3, PLEKHO1, PHC1, FBXL15, ARHGEF3, SLC26A6, SLC46A3, OR7E156P, SLC22A14, TRAPPC14, CPPED1, GSTM2, ABHD4, MBTD1, PLCB3, BAGE, TRABD, LRRC49
